BRD-K29395450_PIK-93_MCF7_3_h_10_um
Homo sapiens, Harmonizome dataset LINCS L1000 CMAP Signatures of Differentially Expressed Genes for Small Molecules

Set type: small molecule perturbation
Association: gene-small molecule associations by differential expression of gene following small molecule perturbation
Measurement: gene expression by L1000 assay

Increased expression (73):
1060P11.3, A2M, ABCA1, ABHD4, ACTA2, ADGRG2, AKR1B10, ALOX5, APOD, ARID4B, ASCL1, BRD8, CA12, CD320, CDH1, CDH6, CFD, CHGB, CLPX, COQ8A, CTSE, CXCL12, DDX3Y, DST, ESR1,
FAS, FBXL12, FZD7, GADD45B, GPATCH8, GPM6B, HBP1, HLA-B, HLA-DPA1, HMGA2, HNRNPD, IFI44L, IGF1R, IGFBP5, IL1R2, INSM1, KDM3A, KDM5D, KLF6, KRT19, LAMA3, LMOD1, MEG3, MINDY1, MLPH,
MX1, MYLK, NEFL, NEFM, PAN2, PARP6, PCSK1, PMAIP1, RBPMS, RGS1, RPS4Y1, SNAP25, SORBS3, SPAG4, SPARCL1, SRPX, SST, STX1A, SYT1, TFF1, TSC22D3, TTC39A, TXNIP

Decreased expression (62):
- NKX3-1 (NK3 homeobox 1)
- CFB (complement factor B)
- CEACAM6 (CEA cell adhesion molecule 6)
- UAP1 (UDP-N-acetylglucosamine pyrophosphorylase 1)
- LMO2 (LIM domain only 2)
- SPRR1B (small proline rich protein 1B)
- GASK1B (golgi associated kinase 1B)
- ASRGL1 (asparaginase and isoaspartyl peptidase 1)
- SGK1 (serum/glucocorticoid regulated kinase 1)
- TFRC (transferrin receptor)
- LYRM1 (LYR motif containing 1)
- GAGE3
- BAG3 (BAG cochaperone 3)
- ANXA1 (annexin A1)
- MAGEA3 (MAGE family member A3)
- SERPINB6 (serpin family B member 6)
- CLC (Charcot-Leyden crystal galectin)
- SCGB2A1 (secretoglobin family 2A member 1)
- ODC1 (ornithine decarboxylase 1)
- CHN1 (chimerin 1)
- LDHB (lactate dehydrogenase B)
- CLGN (calmegin)
- FOLR1 (folate receptor alpha)
- ANXA3 (annexin A3)
- PRKAR2B (protein kinase cAMP-dependent type II regulatory subunit beta)
- SLC6A14 (solute carrier family 6 member 14)
- LAPTM4B (lysosomal protein transmembrane 4 beta)
- S100A9 (S100 calcium binding protein A9)
- MAGEA12 (MAGE family member A12)
- CCND1 (cyclin D1)
- SLC7A5 (solute carrier family 7 member 5)
- ABLIM1 (actin binding LIM protein 1)
- TAL1 (TAL bHLH transcription factor 1, erythroid differentiation factor)
- EFEMP1 (EGF-like fibulin extracellular matrix protein 1)
- IL32 (interleukin 32)
- CEACAM5 (CEA cell adhesion molecule 5)
- RRS1 (regulator of ribosome synthesis 1)
- TSPAN8 (tetraspanin 8)
- SHTN1 (shootin 1)
- KRT6B (keratin 6B)
- MMP9 (matrix metallopeptidase 9)
- RIOX2 (ribosomal oxygenase 2)
- S100A8 (S100 calcium binding protein A8)
- SEL1L3 (SEL1L family member 3)
- PI3 (peptidase inhibitor 3)
- SCGB1D2 (secretoglobin family 1D member 2)
- LEPROTL1 (leptin receptor overlapping transcript like 1)
- ADRB2 (adrenoceptor beta 2)
- HSPH1 (heat shock protein family H (Hsp110) member 1)
- TFPI (tissue factor pathway inhibitor)
- SEPTIN6 (septin 6)
- RGS2 (regulator of G protein signaling 2)
- GATA2 (GATA binding protein 2)
- S100A7 (S100 calcium binding protein A7)
- ALCAM (activated leukocyte cell adhesion molecule)
- FEZ1 (fasciculation and elongation protein zeta 1)
- ADO (2-aminoethanethiol dioxygenase)
- TMC5 (transmembrane channel like 5)
- MAGEA6 (MAGE family member A6)
- PRKCQ (protein kinase C theta)
- CEBPA (CCAAT enhancer binding protein alpha)
- TCF4 (transcription factor 4)
